Organism: Homo sapiens
Source: Enrichr library LINCS L1000 Chem Pert
Set type: genes differentially expressed after treatment with a drug or compound
Resource: https://clue.io/

Up-regulated or higher (61):
AASS ADAM23 ADH5 ARIH1 ART3 ASRGL1 BSPRY C11ORF48 C5 CBLL1 CCL25 CCR9 CD40 CDH3 CDHR1 CEP76 CRB1 CYP2J2 DBH DDX19A DICER1 DMWD DRD2 EPOR ERG
ERLIN1 FBXL12 GREM2 HNF4G HOMER2 HSP90B1 HSPH1 IGHM INVS JPT2 LOXL1 MAIP1 MELK NMT1 NREP PAX4 PAX8 PKP3 POLR1HASP PTK2B RITA1 RNF34 SH3BP5 SLC27A3 TRIM13
UBQLN2 ZNF586 ZNF839 ZNF84 ZNF93 ZNHIT1 ZNRF4 ZP2 ZRSR2 ZZEF1 ZZZ3

Down-regulated or lower (35):
NRF1 LAMB4 TP53BP1 RPL18 CALU ATP5MJ ZNF451 NQO2 EDA2R CDC40 ATP5F1D PDE4DIP CD86 CD164 QTGAL GNPAT SPAG7 B4GALT7 ATG9A HOXB8 ARID5B ASMT LSM14A APMAP SLC26A1
ETHE1 ALDOC TBC1D9 TMEM97 ADAMTS7 CD3G ALOX5AP CEP290 TMT1A ARHGAP35

Gene list: CPC020 MCF7 6H-BRD-K50234570-10.0
